Organism: Homo sapiens
Source: Enrichr library LINCS L1000 Chem Pert Consensus Sigs
Set type: genes differentially expressed after treatment with a drug or compound
Resource: https://maayanlab.cloud/sigcom-lincs/#/Download

Up-regulated or higher (246):
ABCC4 ABHD3 ACLY ADAMDEC1 ADAMTS5 ADIRF AHNAK AMDHD2 ANKMY2 ANXA5 APOA1 APOA2 APOB APOE APOH ARL4A ARNT2 ASRGL1 ATG3 ATP1B3 ATXN10 BAG2 BANK1 BICC1 BST2
C2CD2 CA2 CALD1 CAMK2N1 CASP2 CCDC86 CCL11 CCNB1 CCT2 CCT6A CD200 CD44 CDC20 CDC42 CDH1 CHKA CHN2 CHST2 CKS1B CLCA1 CNDP2 COL4A2 COL9A3 CPOX CPT1A
CPVL CRABP1 CSK CTSC CTSH CXADR CYCS DAZAP2 DDX17 DDX3X DEFA5 DHRS11 DLK1 DNAJA3 DSP DSTN EIF2S3 EIF5A ENPP1 ENPP2 ENTPD1 EPCAM EVI2A EXT1 F2RL1
FABP1 FADD FASN FGFR1 FGFR2 FGFR3 FGL2 FKBP4 FOXF1 GAB2 GDE1 GLUD1 GLUD2 GMPR GPA33 GREM1 GULP1 HELLS HEPH HEXB HHEX HIC2 HIRA HK2 HLA-DMB
HLA-DQB1 HOXC6 HPRT1 HSBP1 HSP90AA1 HSPA8 HSPH1 IARS2 IGFBP5 IKZF1 IL17RB IMP3 IMPA2 IRF8 ISG15 ITM2C ITPR3 JCHAIN KDM6A KIF20A KPNA2 KRT18 KRT19 KRT20 KRT8
LGALS2 LGALS3 LITAF LMNB1 LOXL2 LY6E MDFIC MDK METRN MT1E MT1F MT1G MT1H MT1M MTX2 MYBL1 MYOF NAAA NBPF10 NEK3 NLRP2 NPTN NPTX1 NPTX2 NRGN
NUP85 NVL ORC1 OSBPL3 P2RY14 PAPSS2 PCLAF PCNA PDAP1 PDE10A PDE8A PDGFRA PDIA4 PEA15 PEG10 PEG3 PERP PFKL PGAM1 PGK1 PIM2 PLA2G4A PLK1 PLN PLS1
POU2AF1 PQBP1 PRC1 PRDX2 PRDX4 PRKACB PRPS2 PSMC3 PTCH1 PUDP RAB11FIP2 RAB21 RAMP1 RAN RANBP1 RAP1GAP2 RBBP4 RBM3 RCN2 RNASE1 RNASET2 RRAS2 S100A7 SCGB1D2 SCGB2A1
SCGN SDC2 SEMA6A SERPINA1 SERPINI1 SFN SHC1 SHTN1 SI SLBP SLC26A3 SLC30A1 SLC35A2 SLC38A1 SLC38A2 SMC1A SNAP25 SNAP29 SNX10 SOCS2 SPON2 SPP1 SST STC1 STK39
SYT1 TAX1BP3 TBL1XR1 TENT5C TFRC TGFBR2 THAP11 THY1 TIMM17B TMEM126B TMEM135 TMSB15A TMT1A TNFRSF21 TRAPPC3 TST TYMS UGT2B17 UTRN ZG16 ZWINT

Down-regulated or lower (246):
PTHLH, SERPINB2, B4GALT5, SCGB1A1, ADGRL2, TNFRSF1A, POMZP3, CREB1, NSDHL, VNN1, CXCL8, CD59, MSMB, TDRD12, GABRP, TNIP1, CYP1A1, MICAL1, RPL36, AHNAK2, DCUN1D4, TGM1, IL1RAP, FABP4, IPO13,
TP63, SLC6A15, UPK1B, NRN1, SFTPA2, GALNT14, RELA, NEBL, LTF, ANPEP, ETNK1, ZSCAN18, C1S, GPATCH8, TACSTD2, LGALS3BP, PTGES, IKBKE, PXDC1, LRRC15, LMNA, FLRT3, AGTR1, BTG2, CRISPLD2,
CCL20, PRRG4, MYO1B, DDIT4, NDRG2, RRAGD, KRT5, RPS4Y1, KDSR, ZNF274, ACSL1, GPX2, AK1, FBXO11, HBEGF, GSTP1, FHOD3, ANXA1, SPAG1, RIT1, CLK4, NRIP3, KYNU, CD36, AUTS2,
FOXC1, SRPX, NPL, TSPO, CYP27A1, PPARG, FMO2, MN1, KMT2B, SRC, SPEN, NAV2, ALDH2, PLAC8, TNFAIP3, ITPKB, SSBP2, SCEL, HSPG2, DDX3Y, QDPR, IFRD2, ZFP36, NFATC3, TKTL1,
ST3GAL5, HMGCS1, CD82, FABP7, WWTR1, HSD17B12, EXPH5, SMURF1, TCN1, FBN2, SEC16A, STC2, STK10, CEACAM6, CXCL5, PLAT, AQP9, ATF3, ALDH1A1, RPS5, DPYSL3, HP, PTPRZ1, INHBA, SOX11,
YME1L1, ITPKC, ANXA10, PER1, QPCT, MGLL, VPS28, SERPINA3, CPM, FGFBP1, BASP1, DHRS9, EPHX1, AZGP1, MEIS2, TECR, KCNJ15, IFI44L, AGTPBP1, KRT15, CYP1B1, CSDE1, KDM5D, BTG1, STAB1,
NDUFA3, GEM, TRIP6, CEMIP2, CYB561, NME4, CSF2RB, DUOX1, CYP4B1, CXCL1, GRB10, IRS2, CD74, TM7SF2, GGH, SERPINE2, CD52, JMJD6, PLTP, HTRA1, SEC14L2, HBB, ELN, BPHL, KLK11,
ALOX5, CYP4F3, ALOX5AP, STK38L, TFPI2, MSMO1, MRPS16, ACADVL, CDKN1A, S100A9, MCOLN1, LAMP3, ARMCX1, EIF1AY, FOSB, PRG2, HNRNPH3, ID4, PCOLCE2, CXCL2, NR3C1, GSTA4, CHI3L2, GPX3, ACP6,
S100P, ALDH3A1, SPINK2, KLF7, CRIPT, LCN2, TREM1, MFAP2, AKR1C1, TRAF1, MMP10, FMO3, PRKAR2B, CYP24A1, PTPN13, AKR1C2, LPL, ITGA5, TIMP4, RBPMS, LHFPL6, NR0B1, PRAME, SYNM, SNX11,
ADH1B, IGFBP2, TM7SF3, NPR3, S100A8, CXCL3, KLK10, FXYD3, HEY1, IL2RG, PTX3, MYB, IL36G, MLF1, CHD7, TCIM, EHD2, TNS1, JAG1, SERPING1, EYA2

Set: Lupanine
